# Brown4 Module Eigengene Expression Profile Across Striatal Astrocytes Of R6/2 And Q175 Mice PMID31619545

Organism: Mus musculus
Source: Enrichr library HDSigDB Mouse 2021
Set type: gene signatures collected for Huntington's disease research
Resource: https://www.hdinhd.org/

Genes (77):
- Rbmx (RNA binding motif protein, X chromosome)
- Mpped2 (metallophosphoesterase domain containing 2)
- Plcl2 (phospholipase C-like 2)
- Kcnh5 (potassium voltage-gated channel, subfamily H (eag-related), member 5)
- Rundc1 (RUN domain containing 1)
- Elmod1 (ELMO/CED-12 domain containing 1)
- Adgrl1 (adhesion G protein-coupled receptor L1)
- Wdr89 (WD repeat domain 89)
- Zc3h12b (zinc finger CCCH-type containing 12B)
- Camsap1 (calmodulin regulated spectrin-associated protein 1)
- Ttl (tubulin tyrosine ligase)
- Cap1 (cyclase associated actin cytoskeleton regulatory protein 1)
- Flrt3 (fibronectin leucine rich transmembrane protein 3)
- Arhgdib (Rho, GDP dissociation inhibitor beta)
- Arhgap26 (Rho GTPase activating protein 26)
- Slitrk4 (SLIT and NTRK-like family, member 4)
- Cdk5r2 (cyclin dependent kinase 5, regulatory subunit 2)
- Tbck (TBC1 domain containing kinase)
- Cnksr2 (connector enhancer of kinase suppressor of Ras 2)
- Dcaf6 (DDB1 and CUL4 associated factor 6)
- Elfn2 (leucine rich repeat and fibronectin type III, extracellular 2)
- Zbtb7a (zinc finger and BTB domain containing 7a)
- Rbfox1 (RNA binding protein, fox-1 homolog (C. elegans) 1)
- Syn3 (synapsin III)
- Pip5k1c (phosphatidylinositol-4-phosphate 5-kinase, type 1 gamma)
- Mrtfa (myocardin related transcription factor A)
- Cers6 (ceramide synthase 6)
- Sema3e (sema domain, immunoglobulin domain (Ig), short basic domain, secreted, (semaphorin) 3E)
- Slc38a1 (solute carrier family 38, member 1)
- Slc39a10 (solute carrier family 39 (zinc transporter), member 10)
- Elk1 (ETS transcription factor ELK1)
- Cap2 (cyclase associated actin cytoskeleton regulatory protein 2)
- Mink1 (misshapen-like kinase 1 (zebrafish))
- Prickle1 (prickle planar cell polarity protein 1)
- Arl15 (ADP-ribosylation factor-like 15)
- Sp9 (trans-acting transcription factor 9)
- Ubtf (upstream binding transcription factor, RNA polymerase I)
- Dmtn (dematin actin binding protein)
- Ajap1 (adherens junction associated protein 1)
- Jakmip1 (janus kinase and microtubule interacting protein 1)
- Opa1 (OPA1, mitochondrial dynamin like GTPase)
- Btbd8 (BTB domain containing 8)
- Epha7 (Eph receptor A7)
- Gphn (gephyrin)
- Cd68 (CD68 antigen)
- St6gal2 (beta galactoside alpha 2,6 sialyltransferase 2)
- Adam23 (a disintegrin and metallopeptidase domain 23)
- Frrs1l (ferric-chelate reductase 1 like)
- Akap6 (A kinase anchor protein 6)
- Palm (paralemmin)
- Msh3 (mutS homolog 3)
- Mrtfb (myocardin related transcription factor B)
- Rbfox3 (RNA binding protein, fox-1 homolog (C. elegans) 3)
- Dlgap4 (DLG associated protein 4)
- Lrrn2 (leucine rich repeat protein 2, neuronal)
- Lingo2 (leucine rich repeat and Ig domain containing 2)
- Grik3 (glutamate receptor, ionotropic, kainate 3)
- Gria1 (glutamate receptor, ionotropic, AMPA1 (alpha 1))
- Ptprj (protein tyrosine phosphatase receptor type J)
- Senp2 (SUMO/sentrin specific peptidase 2)
- Chrna7 (cholinergic receptor, nicotinic, alpha polypeptide 7)
- Stxbp1 (syntaxin binding protein 1)
- Nmnat2 (nicotinamide nucleotide adenylyltransferase 2)
- Ttc3 (tetratricopeptide repeat domain 3)
- Kctd16 (potassium channel tetramerisation domain containing 16)
- Slc35d3 (solute carrier family 35, member D3)
- Ppp1r13b (protein phosphatase 1, regulatory subunit 13B)
- Stox1 (storkhead box 1)
- Fcho1 (FCH domain only 1)
- Ap1s2 (adaptor-related protein complex 1, sigma 2 subunit)
- Foxp2 (forkhead box P2)
- Braf (B-Raf proto-oncogene, serine/threonine kinase)
- Glcci1 (glucocorticoid induced transcript 1)
- Dym (dymeclin)
- Fnip1 (folliculin interacting protein 1)
- Rerg (RAS-like, estrogen-regulated, growth-inhibitor)
- Serpina9 (serine (or cysteine) peptidase inhibitor, clade A (alpha-1 antiproteinase, antitrypsin), member 9)

Study: PMID:31619545
